Set: Comparison Immune Mice Strains GSE70941 1
Species: Mus musculus
Database: Enrichr library RNAseq Automatic GEO Signatures Mouse
Study: GSE70941
Set type: genes differentially expressed between conditions of a GEO RNA-seq study

Up-regulated or higher (250):
Marco, B4galt5, Diaph1, Trib3, Gimap6, Oosp1, Cacna1e, Igkv8-16, Srxn1, Tnfsf4, Fam20a, Retnla, AC125149.3, Mcoln2, Myo1e, Myo1c, Igkv6-13, Ahcy, Elovl5, Fcmr, F7, Slc28a2, Thbs1, Slc38a2, Fam20c, Rftn1,
Cfp, Ighv3-4, Igkv4-86, Zhx2, C4b, Olr1, Xylt1, Cd5l, Ighv1-61, Alox15, Elk4, Capg, Ednrb, Il2rg, Rab32, Rap2b, Sp140l2, Ltbp1, Gramd2b, Igkv1-122, Ero1b, Pde8a, Sod2, Ptpn7, Cars1,
Cd2, AC125149.2, Hgsnat, Foxp4, Ighv11-2, Septin11, Ighv8-5, Fcna, Fn1, Ttpal, Ybx1, Emilin2, Igkv1-135, Ighv1-54, Metrnl, Pax5, AC133103.1, Serpinb8, Ppm1a, Zc3h12d, Vav3, Klhl12, Ptpn22, Shmt2, Ighg3,
Cd36, Slc25a51, H2-DMb2, Cybb, Vat1, Fgd6, Ighv5-16, Atp1b3, Gimap3, Fam169b, C920009B18Rik, Pitpna, Ofcc1, Pabpc1, Ighv1-47, Nlrc4, Vmn2r26, Ighv2-9, Smpdl3a, Wfdc17, Bhlhe40, Ighv7-4, Asns, Selp, Ahnak2,
Aqp9, Cblb, Bst1, Tpsg1, Traf1, Sel1l3, Timd4, Rad18, Slc41a2, Fabp4, Slc1a5, Usp3, Grk5, Srgn, Dennd2d, Atg16l2, Rbpms, Ybx3, Mmp19, Nupr1, Ighv5-9, Ywhag, Iqgap1, Cxcr5, Hnrnpf,
Itsn1, Emp1, Cd19, Ighv5-12, AC133103.7, Ecm1, Vsig4, Chac1, Ikzf3, Ms4a8a, Dram1, Anxa4, Plxnc1, Clec2g, Dapk1, Adgre4, Ptger2, Rhbdf2, Mzb1, Igkv4-58, Mcu, Prep, St3gal1, BC005537, Cfb,
Cd38, Nsf, Clec4d, Lyz2, Clec4e, Nlrc3, F10, Slc2a6, Spib, Ighv14-1, Pou2af1, Tmbim1, Zfp507, Fzd1, Lax1, Igkv9-124, Gpr18, Ly6d, Ankrd33b, Msr1, Scpep1, Bcl3, Ninj1, Dpep2, Fbxw13,
Bmal1, Blk, Sfn, Igkj5, Sh3bp5, Ighv13-2, Ccl24, Mthfd1l, Aldh18a1, Fcrla, Iars1, Ighv2-5, Acaca, Alcam, Arhgef3, Cd79b, Igkv2-137, Gm8369, Snap29, Iglc2, Stk38, Irf4, Lilrb4a, Scn4a, Ighv2-6,
Zbtb32, Mmd, H2-Eb2, Pf4, Flnb, Tnfrsf13c, Fyn, Pstpip2, Ptgir, Slpi, Sh3pxd2b, Saa3, Ms4a1, Cxcl13, Slc7a1, Cry1, Mthfd2, Prg4, Stt3b, Sav1, Ddhd1, Tlr2, Igkv9-123, Mpp1, Tmod3,
Anp32b, Sp140, Gadd45a, Gch1, Oat, Igkv4-50, Il27ra, Igkv8-24, Ciita, Ighv2-3, Man2a1, Gars1, Ehd1, Cd79a, Dtx1, Ighv14-4, Apoe, Lyz1, Serpinb6a, Ighv1-22, Ntng2, Psen2, Nras, Isg20l2

Down-regulated or lower (250):
Nuak1, Ttc9, Crybb1, Whrn, Sall3, Gm8159, Snph, Sgce, Magi1, Sox4, Slc46a1, Tspan18, Arsb, Lyzl4, Eef2k, P3h3, Cmtm8, Zfp90, Tmem44, Dlg3, P2ry13, Itpripl1, Tspan33, Afap1l1, Capn3,
Ildr2, Ogfrl1, P2ry12, Prom2, Spint1, Cnga2, Klhdc8b, Slc9a9, Nrep, Pgcka1, Lair1, Ajuba, Zfp532, Sall2, Tppp, Lypd6, Spsb1, Asap3, Ebf3, Gabbr1, Cnrip1, Abhd15, Gpr155, Npnt, Arhgef40,
Abcg2, Arhgap22, Adrb2, Csnk1e, Golm1, Slco2b1, Vsir, Lag3, Klhl23, Hexb, Dmrtb1, Frmd4a, Notch4, Kcnk6, Lrguk, Sec14l2, Fgf11, Maged2, Rab3il1, Fam178b, Tmc7, Rtn4rl1, Nav3, Arvcf, Dennd2b,
Smim1, Slc18b1, Tgfa, 8030423J24Rik, Gm3488, Hlf, Pde8b, Pald1, BC035044, Mgll, Tpbgl, Gm3667, Plcl1, Srl, Jam3, Serpine2, Gm3164, Ggt5, Adamts16, Slc12a9, Arap3, Khdrbs3, Hps4, Tifab, Tspan7,
B4galt4, Scamp5, Ccdc192, Mlph, Masp1, B3galnt1, Ctc1, Padi2, Smo, Gpr160, Sema4g, Gck, Aif1, Hdac11, Ang, Kcnj12, Il13ra1, Sting1, Tlr12, Cx3cr1, Ecscr, Lamtor3l, Trem2, Gprasp2, Rogdi,
Sparc, Gm26898, Marchf10, Il1rl2, Akr1b10, Styxl2, B3galt5, Kcnip3, Fcgr1, Ccdc162, Havcr2, Tmem100, Jun, Sncaip, Pacc1, Sema4c, Gm3252, Upk1b, Sdk1, Gm2956, Smim10l2a, Fam149a, Clip2, Plekhg5, Ajm1,
Srgap2, Tom1l1, Syngr1, Kcnd1, Gmpr, Gcnt1, Endod1, Nova1, Rcbtb2, Prune2, Gm3629, Npl, St3gal6, Large1, F11r, Ly6g6e, Siglech, Csad, Sv2a, Rtn1, Cd81, Olfml3, Kng2, Cdk5r1, Adcy8,
Sall1, Nectin4, Enc1, Asb10, Tmem204, Adamts1, Lpcat2, Lmln, Gal3st4, Nckap5l, Prpsap2, Liph, Hspb3, Itgb5, Slc24a3, Rnase4, Abcb4, Gm3248, Col15a1, Rgmb, Fscn1, Slc1a3, Cfap74, Cd34, Cers1,
Slc46a3, Adgrg1, Mybph, Adora3, Oplah, Mymk, Fads1, Tle2, Eva1a, Atp8a2, Dusp6, Maf, Slc2a5, Ophn1, Asb2, Ppfia4, Efnb1, P3h2, Bco2, Fcrl2, Loxl3, Clstn1, Clgn, 2900026A02Rik, Cd300c2,
Lrrc3, Gatm, Neurl1a, Gm3239, Otulinl, Vangl2, Arhgef25, Ak1, Tmem119, Phyhd1, Med12l, Ldhb, Cacnb2, Plxdc1, Mrc2, Arhgap39, BC037034, Ntpcr, C5ar2, Slc40a1, Mras, Zfp691, Cdh23, Chn2, Gpr34
